Organism: Homo sapiens
Source: Harmonizome dataset CM4AI KOLF21J CRISPRi Gene Perturbation Atlas
Set type: gene perturbation
Association: gene-gene perturbation associations by differential expression of gene A following perturbation of gene B
Measurement: gene expression by RNA-seq

Increased expression (237):
XKR4, ZIM3, NOL8, CLVS2, SSH1, DNAJC25, PAMR1, PWWP2B, RIC8A, BMF, MTUS1, ZSWIM3, PLAG1, MTMR6, GREB1L, IL12RB2, SLITRK5, MGAT5B, TIGD1, RNF215, UCK1, COL4A3, AK3, DTNA, BMP6,
ABCA1, INTS5, PIANP, WARS2, USE1, RDH10, ELOVL6, ZNF484, DNAJA3, RBM48, ZNF480, TEF, MITF, TNNT2, TMEM177, GRM1, GRM5, MYBPC2, PPP1R18, CPT1A, NME9, ZNF169, PSTK, PLEKHM1, NEB,
CLCN6, DPYSL4, MNS1, TNFAIP1, ARSJ, CEP19, FBXL12, CNN1, MFSD6, IKZF2, SULT1A1, MAP3K5, DACH1, NCBP2AS2, RNF182, CNTN5, SLC41A3, RAI14, GINS4, ID1, FAS, IL27RA, ZNF579, ADORA2B, USP46,
CBARP, MTRES1, CIAO3, NAXD, ERO1B, PDE4B, GRAMD1C, STX12, ARHGEF35, PPIL6, MTMR4, ZNF630, STK17B, NECAB1, CUL4B, ARHGEF5, CCM2L, DNER, ADCK2, LRRTM3, N4BP3, ZER1, UPK3BL1, ZIC4, CTU2,
TMEM237, POLR2M, TRHDE, GAS6, ARAP1, IL1RAPL1, MICAL3, ZEB2, NODAL, TRAPPC10, DNASE1L1, WDR73, ANKRD35, MDGA2, CDCA4, CARD8, ARMCX5, FAHD1, HERC3, GADD45G, ATAT1, GXYLT2, ATL1, GOLT1A, CLK1,
HGH1, C6orf163, HM13, SMAD7, MROH9, MATN3, TFAP2C, ITGA3, BAIAP2, CDRT4, NFKB2, GABRE, CHRFAM7A, UGT3A2, NOS1, VSTM4, CASD1, GAMT, PXN, ZNF658, CAMK2N1, TMEM254, CREB5, CREB3, ARL4D,
NLGN2, CHST7, ITGA5, ZFX, HARS2, PMS2, PDP1, SYTL3, RBM12B, CCNI, CTSC, BTG3, ADAM21, PLAC1, NDUFAF1, ANXA3, NEBL, CALD1, NXN, TCEAL2, NDUFS4, TMSB10, SPTLC2, ZNF626, RAB43,
MRPL15, PRKD3, SLC9A1, ADCY8, TXNRD1, MED9, PSMC4, NAV2, APEX2, RNF139, GRN, TAGLN, TAF4B, SPINT2, RAD23B, PRKCB, ETV6, DOCK2, MYC, ENTR1, AZI2, TMTC2, TRABD2B, ZNF174, FUCA2,
TRAPPC1, HTR2C, ASXL2, CORO2A, POGK, SRPK1, MAP1B, CDC16, MT1X, VMA21, UBE2J2, MYSM1, TAF3, MFHAS1, PLPBP, GPD2, RCN1, DDAH1, TSC22D2, CYCS, SYNDIG1, KATNBL1, ALS2, ALCAM, RND2,
LEPROT, PGP, CDR2, MACF1, TAF15, RASEF, SVIL, DCBLD1, METTL4, LRRN1, HNRNPK, CARMIL1

Decreased expression (264):
KIF2C, KCNQ2, FAM184B, MBOAT7, LMBRD1, ARL6IP5, MAPKAPK2, ATG4C, APOC1, GIGYF1, RGL3, ASS1, B3GAT3, SMIM30, TUBGCP4, BET1, MFAP2, PALD1, PSMC2, CCDC134, MCM2, ARHGAP12, MTERF1, ZNF700, PHLDA1,
ZNF235, RGS10, MXI1, TMEM53, OTUD7B, TTI2, HAGHL, SP2, EDEM2, ECT2, FAM221A, SRRM4, COQ9, APTX, COMTD1, FAM227B, ZNF292, CDC25C, ZNF317, CENPM, SHB, STX4, IRS2, ALAS1, MRPL40,
PNRC1, CTNS, DCP1B, BAG4, NAP1L3, TPO, DRC2, MAN2C1, FLRT2, MLYCD, NMI, CDIP1, SMIM13, SFT2D2, MANF, SLC25A32, PI4KB, TMEM35B, CHMP4C, DENND2C, PPP1R26, FAM76A, FAM241B, NIBAN2, CPS1,
PPP1R16A, SLC12A6, TMED7, GTF3C5, CREG1, COL1A1, EWSR1, DENND4B, ISY1, POLR3B, E2F4, ACVR1, LIN7C, SHC3, PRR13, DERA, CCDC50, RUVBL2, ISOC1, TMX2, RAB11FIP3, YBX1, SEC22C, UTP18, MARVELD3,
SHROOM2, UFL1, NKIRAS2, DPH6, VARS1, CLN8, SLF1, FAM222B, C2orf76, MRPL17, CPD, DLST, CZIB, PIGN, MYH10, ITGB3BP, FOXK1, HERPUD2, ERV3-1-ZNF117, DSEL, ACSF3, TMBIM4, LBH, TRIP4, SHCBP1,
SMO, PDE4A, FGF19, NAPRT, RFTN2, ITPR1, DENND4A, NADSYN1, OTUD5, STT3A, RAB5C, NOL9, RACGAP1, TMEM260, TSPO, EVC, FBL, POLK, ARHGAP6, SLC35A1, CENPN, HIRIP3, PPP6R1, USP44, SRA1,
CHM, NOTCH2, SLC31A1, ICMT, PREX2, GATD3, TRIM44, PODXL, MEGF8, PPP1R3B, EPB41L3, DNMBP, BTBD9, HSF1, BLTP2, C8orf82, RAB32, BRMS1, PATL1, SRPX, ARID4A, PLEKHF1, POMZP3, TOR3A, ARHGAP18,
MXRA7, RDH5, TSPAN17, GLIPR2, CITED4, H1-0, SYT7, TRIML2, NALF2, ART5, ST6GALNAC4, POMT2, CLDN19, SRSF12, GPR63, NCOA1, PPAN, RFC2, OTUD1, HTRA1, GRAMD4, POMGNT1, SLC2A8, SC5D, OTX2,
ABHD17A, ACADVL, ZNF709, RGS19, CROT, GABRA3, SLCO5A1, MAP3K12, PLA2R1, ZNF664, PBXIP1, TARBP2, COCH, ADAMTS13, TMEM222, DCAF12, ZNF564, AARS2, FLNB, SS18L2, CDC5L, TPK1, TBL3, HPDL, E4F1,
NCSTN, KLF15, TMEM59L, PITPNM1, TROAP, IFI27L2, BBIP1, LRFN4, PTPRN, ZFPM1, LTBP3, SLC6A8, TLE2, TLE3, DVL2, RFT1, CCDC117, ZBTB8B, ALG5, WASF3, KIAA0586, ATP6AP1, NELFA, VGLL4, BCL7C,
CTNND1, PHF14, GDAP1, CYREN, PKD2, LAP3, ZC4H2, VPS8, GCHFR, RARS2, RPL31, PCLAF, UBE3B, DDIAS

Gene set: CDC42
cell division cycle 42. The protein encoded by this gene is a small GTPase of the Rho-subfamily, which regulates signaling pathways that control diverse cellular functions including cell morphology, migration, endocytosis and cell cycle progression. This protein is highly similar to Saccharomyces cerevisiae Cdc 42, and is able to complement the yeast cdc42-1 mutant. The product of oncogene Dbl was reported to specifically catalyze the dissociation of GDP from this protein. This protein could regulate actin polymerization through its direct binding to Neural Wiskott-Aldrich syndrome protein (N-WASP), which subsequently activates Arp2/3 complex. Alternative splicing of this gene results in multiple transcript variants. Pseudogenes of this gene have been identified on chromosomes 3, 4, 5, 7, 8 and 20. [provided by RefSeq, Apr 2013] (NCBI Entrez Gene Database, 998)
